CPC018 MCF7 6H-ski ii-10.0
Homo sapiens, Enrichr library LINCS L1000 Chem Pert

Set type: genes differentially expressed after treatment with a drug or compound
Resource: https://clue.io/

Up-regulated or higher (106):
- KLHL26 (kelch like family member 26)
- HSPH1 (heat shock protein family H (Hsp110) member 1)
- CD84 (CD84 molecule)
- C5 (complement C5)
- RETREG2 (reticulophagy regulator family member 2)
- SMNDC1 (survival motor neuron domain containing 1)
- TERF2IP (TERF2 interacting protein)
- DCC (DCC netrin 1 receptor)
- PTK2B (protein tyrosine kinase 2 beta)
- PKP3 (plakophilin 3)
- MBNL2 (muscleblind like splicing regulator 2)
- MBNL1 (muscleblind like splicing regulator 1)
- C1orf56 (chromosome 1 open reading frame 56)
- PRKAG2 (protein kinase AMP-activated non-catalytic subunit gamma 2)
- DHX9 (DExH-box helicase 9)
- ZWINT (ZW10 interacting kinetochore protein)
- HSP90B1 (heat shock protein 90 beta family member 1)
- GRN (granulin precursor)
- C2CD5 (C2 calcium dependent domain containing 5)
- DLX5 (distal-less homeobox 5)
- IFT122 (intraflagellar transport 122)
- COPZ2 (coat protein complex I subunit zeta 2)
- APOOL (apolipoprotein O like)
- SOX11 (SRY-box transcription factor 11)
- RPA2 (replication protein A2)
- OLFML2B (olfactomedin like 2B)
- KRT5 (keratin 5)
- GATA3 (GATA binding protein 3)
- SLC27A3 (solute carrier family 27 member 3)
- CAPRIN1 (cell cycle associated protein 1)
- B9D2 (B9 domain containing 2)
- ADH5 (alcohol dehydrogenase 5 (class III), chi polypeptide)
- ATP2A3 (ATPase sarcoplasmic/endoplasmic reticulum Ca2+ transporting 3)
- CELF2 (CUGBP Elav-like family member 2)
- MPC2 (mitochondrial pyruvate carrier 2)
- GYS1 (glycogen synthase 1)
- CRBN (cereblon)
- CYP2J2 (cytochrome P450 family 2 subfamily J member 2)
- PLS1 (plastin 1)
- MVB12B (multivesicular body subunit 12B)
- CCL25 (C-C motif chemokine ligand 25)
- CASKIN2 (CASK interacting protein 2)
- IFNA2 (interferon alpha 2)
- APBB2 (amyloid beta precursor protein binding family B member 2)
- CALM1 (calmodulin 1)
- KCNK5 (potassium two pore domain channel subfamily K member 5)
- ADCY2 (adenylate cyclase 2)
- DICER1 (dicer 1, ribonuclease III)
- COPS7A (COP9 signalosome subunit 7A)
- ERLIN1 (ER lipid raft associated 1)
- KHDRBS3 (KH RNA binding domain containing, signal transduction associated 3)
- CRY2 (cryptochrome circadian regulator 2)
- ANXA2P2 (annexin A2 pseudogene 2)
- ATXN7L1 (ataxin 7 like 1)
- CDX1 (caudal type homeobox 1)
- EZH1 (enhancer of zeste 1 polycomb repressive complex 2 subunit)
- ADSL (adenylosuccinate lyase)
- CPNE6 (copine 6)
- ITGA5 (integrin subunit alpha 5)
- PRY (PTPN13 like Y-linked)
- CDH3 (cadherin 3)
- EPN2 (epsin 2)
- SSBP2 (single stranded DNA binding protein 2)
- APEH (acylaminoacyl-peptide hydrolase)
- ARFRP1 (ARF related protein 1)
- ANXA2P1 (annexin A2 pseudogene 1)
- CCDC144A (coiled-coil domain containing 144A)
- TLCD3A (TLC domain containing 3A)
- C11ORF48
- CNTN1 (contactin 1)
- HDC (histidine decarboxylase)
- COLGALT2 (collagen beta(1-O)galactosyltransferase 2)
- ATP11B (ATPase phospholipid transporting 11B (putative))
- MAU2 (MAU2 sister chromatid cohesion factor)
- CBLL1 (Cbl proto-oncogene like 1)
- ATP6V1C1 (ATPase H+ transporting V1 subunit C1)
- ARPC2 (actin related protein 2/3 complex subunit 2)
- OGFRL1 (opioid growth factor receptor like 1)
- CDK13 (cyclin dependent kinase 13)
- FSCN1 (fascin actin-bundling protein 1)
- SYNGR3 (synaptogyrin 3)
- KXD1 (KxDL motif containing 1)
- FABP1 (fatty acid binding protein 1)
- ZNF821 (zinc finger protein 821)
- CDHR1 (cadherin related family member 1)
- BTF3P11 (basic transcription factor 3 pseudogene 11)
- ASRGL1 (asparaginase and isoaspartyl peptidase 1)
- PGGHG (protein-glucosylgalactosylhydroxylysine glucosidase)
- GM2A (ganglioside GM2 activator)
- CD40 (CD40 molecule)
- DNAJC9 (DnaJ heat shock protein family (Hsp40) member C9)
- ADAM10 (ADAM metallopeptidase domain 10)
- PTMA (prothymosin alpha)
- ASPN (asporin)
- CDV3 (CDV3 homolog)
- CREB1 (cAMP responsive element binding protein 1)
- CCR3 (C-C motif chemokine receptor 3)
- ALDH18A1 (aldehyde dehydrogenase 18 family member A1)
- TWF2 (twinfilin actin binding protein 2)
- FAM234B (family with sequence similarity 234 member B)
- BTN2A2 (butyrophilin subfamily 2 member A2)
- GOLGA2 (golgin A2)
- SH3BP5 (SH3 domain binding protein 5)
- ARHGDIA (Rho GDP dissociation inhibitor alpha)
- NAV2 (neuron navigator 2)
- CHST5 (carbohydrate sulfotransferase 5)

Down-regulated or lower (37):
FBXO21, LDAH, HLF, CFAP68, AP1M2, ITCH, CDK10, HTR3A, PDE4DIP, CR2, NOTCH1, EHD2, LHFPL6, CNIH1, MBD3, CLINT1, COPS7B, GFPT2, BCL2A1, BEX4, PIGF, ANAPC5, AKR1A1, PPBP, FKBP4,
CUL4B, GFUS, DUT, ECEL1, PWP1, IFT74, CA12, COPS8, LINC01565, APOA1, CD47, HLTF
